Organism: Homo sapiens
Source: DSigDB
Evidence: expression signature from Connectivity Map microarrays

Down in HL60 cells (23):
- ANKRD12 (ankyrin repeat domain 12)
- ATP6V0E1 (ATPase H+ transporting V0 subunit e1)
- COPA (coat protein complex I subunit alpha)
- EEF1D (eukaryotic translation elongation factor 1 delta)
- EEF1E1 (eukaryotic translation elongation factor 1 epsilon 1)
- ENO1 (enolase 1)
- HSP90B1 (heat shock protein 90 beta family member 1)
- IER3IP1 (immediate early response 3 interacting protein 1)
- LINC00273 (long independently transcribed non-coding RNA 273)
- MCL1 (MCL1 apoptosis regulator, BCL2 family member)
- NUCKS1 (nuclear casein kinase and cyclin dependent kinase substrate 1)
- PGK1 (phosphoglycerate kinase 1)
- RAB2A (RAB2A, member RAS oncogene family)
- RHEB (Ras homolog, mTORC1 binding)
- RPAIN (RPA interacting protein)
- RPL14 (ribosomal protein L14)
- RPL27A (ribosomal protein L27a)
- RPS11 (ribosomal protein S11)
- SLC39A8 (solute carrier family 39 member 8)
- TCF3 (transcription factor 3)
- TXN (thioredoxin)
- UTP18 (UTP18 small subunit processome component)
- YY1 (YY1 transcription factor)

Up in MCF7 cells (1):
ZNF652

Compound: sisomicin
